Organism: Homo sapiens
Source: Enrichr library LINCS L1000 Chem Pert
Set type: genes differentially expressed after treatment with a drug or compound
Resource: https://clue.io/

Up-regulated or higher (85):
RUNX1T1 GULP1 ATF3 RGS5 MGP ABHD4 KLHL21 WARS1 GMDS KLF4 SYT1 EPCAM FGR CTH EGR1 TCIM CXCL3 MECOM NRN1 DUSP6 ADGRE5 TSC22D3 WIF1 VCAM1 PDZD2
IRS2 ABCA8 WSB1 KLF5 GPM6B LYZ IGHM SOX9 CEACAM6 CLEC3B PIK3IP1 CBR3 MOXD1 GABRP NFKBIA AMPH CTSK SKAP2 PTGDS EFEMP1 CEBPD DDIT3 SRPX ARID5B PEG3
NFIL3 HOPX IGL MEF2C FOXO1 KLF7 LTA4H RAB11FIP1 JMJD1C HMGB2 TXNIP STX1A SESN1 NEFL ANK3 CPS1 ERBB4 ITM2A BTG1 HSPB8 CEP70 ANXA1 PPP1R15A VNN1 ADH1B
KLF2 DEPP1 RGS2 SAT1 MAFF MAOA GDF15 TWIST1 KLF6 RGCC

Down-regulated or lower (44):
- CCND2 (cyclin D2)
- LCMT2 (leucine carboxyl methyltransferase 2)
- KRT10 (keratin 10)
- JAG1 (jagged canonical Notch ligand 1)
- PI3 (peptidase inhibitor 3)
- NXN (nucleoredoxin)
- WFDC2 (WAP four-disulfide core domain 2)
- SLC7A11 (solute carrier family 7 member 11)
- RRS1 (regulator of ribosome synthesis 1)
- GLS (glutaminase)
- ALCAM (activated leukocyte cell adhesion molecule)
- PNMA1 (PNMA family member 1)
- GATM (glycine amidinotransferase)
- THBS1 (thrombospondin 1)
- CDC25A (cell division cycle 25A)
- SACS (sacsin molecular chaperone)
- TACSTD2 (tumor associated calcium signal transducer 2)
- YTHDF1 (YTH N6-methyladenosine RNA binding protein F1)
- MAT2A (methionine adenosyltransferase 2A)
- FASTKD5 (FASTK mitochondrial RNA regulator 5)
- DPYSL2 (dihydropyrimidinase like 2)
- G0S2 (G0/G1 switch 2)
- PPIF (peptidylprolyl isomerase F)
- SMAD7 (SMAD family member 7)
- ANPEP (alanyl aminopeptidase, membrane)
- LPXN (leupaxin)
- CCNE2 (cyclin E2)
- IL1B (interleukin 1 beta)
- B4GALT5 (beta-1,4-galactosyltransferase 5)
- ATP1B1 (ATPase Na+/K+ transporting subunit beta 1)
- KRT5 (keratin 5)
- THAP11 (THAP domain containing 11)
- KRT6A (keratin 6A)
- SERPINB3 (serpin family B member 3)
- CDH2 (cadherin 2)
- MMP1 (matrix metallopeptidase 1)
- CCND1 (cyclin D1)
- TIPARP (TCDD inducible poly(ADP-ribose) polymerase)
- PFKFB3 (6-phosphofructo-2-kinase/fructose-2,6-biphosphatase 3)
- KCNJ15 (potassium inwardly rectifying channel subfamily J member 15)
- COL4A2 (collagen type IV alpha 2 chain)
- IGFBP4 (insulin like growth factor binding protein 4)
- TGFBI (transforming growth factor beta induced)
- CD9 (CD9 molecule)

Set: LJP006 HME1 3H-PI-103-10
